Gene set: Prestwick-665-6041
Species: Homo sapiens
Database: Harmonizome dataset CMAP Signatures of Differentially Expressed Genes for Small Molecules
Set type: small molecule perturbation
Association: gene-small molecule associations by differential expression of gene following small molecule perturbation
Measurement: gene expression by microarray

Increased expression (98):
- AASS (aminoadipate-semialdehyde synthase)
- ABCB6 (ATP binding cassette subfamily B member 6 (LAN blood group))
- ADGRG1 (adhesion G protein-coupled receptor G1)
- AFDN (afadin, adherens junction formation factor)
- AMPD3 (adenosine monophosphate deaminase 3)
- ASIC2 (acid sensing ion channel subunit 2)
- ASPN (asporin)
- BIN1 (bridging integrator 1)
- BTF3P11 (basic transcription factor 3 pseudogene 11)
- CABP2 (calcium binding protein 2)
- CASP10 (caspase 10)
- CASP5 (caspase 5)
- CEACAM3 (CEA cell adhesion molecule 3)
- CEND1 (cell cycle exit and neuronal differentiation 1)
- CIDEB (cell death inducing DFFA like effector b)
- CSGALNACT1 (chondroitin sulfate N-acetylgalactosaminyltransferase 1)
- CST4 (cystatin S)
- DNAJB5 (DnaJ heat shock protein family (Hsp40) member B5)
- DRC3 (dynein regulatory complex subunit 3)
- EPM2A (EPM2A glucan phosphatase, laforin)
- EPX (eosinophil peroxidase)
- EPYC (epiphycan)
- ERG28 (ergosterol biosynthesis 28 homolog)
- EXOSC2 (exosome component 2)
- FAM120C (family with sequence similarity 120 member C)
- FAM182B (family with sequence similarity 182 member B)
- FCAR (Fc alpha receptor)
- FGF17 (fibroblast growth factor 17)
- FGF4 (fibroblast growth factor 4)
- FGF6 (fibroblast growth factor 6)
- FLJ11292
- FRMPD1 (FERM and PDZ domain containing 1)
- GAP43 (growth associated protein 43)
- GCNT4 (glucosaminyl (N-acetyl) transferase 4)
- GRK4 (G protein-coupled receptor kinase 4)
- GRM8 (glutamate metabotropic receptor 8)
- GTPBP1 (GTP binding protein 1)
- HOXD10 (homeobox D10)
- HR (HR lysine demethylase and nuclear receptor corepressor)
- HROB (homologous recombination factor with OB-fold)
- HSPA6 (heat shock protein family A (Hsp70) member 6)
- IGHA1 (immunoglobulin heavy constant alpha 1)
- IGLV3-19 (immunoglobulin lambda variable 3-19)
- IL16 (interleukin 16)
- INHBA (inhibin subunit beta A)
- KALRN (kalirin RhoGEF kinase)
- KCND3 (potassium voltage-gated channel subfamily D member 3)
- KCNJ1 (potassium inwardly rectifying channel subfamily J member 1)
- KCNJ5 (potassium inwardly rectifying channel subfamily J member 5)
- KCNMA1 (potassium calcium-activated channel subfamily M alpha 1)
- KRT14 (keratin 14)
- LAIR1 (leukocyte associated immunoglobulin like receptor 1)
- LBX1 (ladybird homeobox 1)
- LILRB3 (leukocyte immunoglobulin like receptor B3)
- MAPRE3 (microtubule associated protein RP/EB family member 3)
- MBD2 (methyl-CpG binding domain protein 2)
- MECOM (MDS1 and EVI1 complex locus)
- MS4A1 (membrane spanning 4-domains A1)
- MXD4 (MAX dimerization protein 4)
- NAG18
- OBSL1 (obscurin like cytoskeletal adaptor 1)
- OPCML (opioid binding protein/cell adhesion molecule like)
- OPRPN (opiorphin prepropeptide)
- PARP8 (poly(ADP-ribose) polymerase family member 8)
- PAX3 (paired box 3)
- PAX8 (paired box 8)
- PCDHB17P (protocadherin beta 17 pseudogene)
- PDE11A (phosphodiesterase 11A)
- PDE12 (phosphodiesterase 12)
- PDLIM5 (PDZ and LIM domain 5)
- PECAM1 (platelet and endothelial cell adhesion molecule 1)
- PKP1 (plakophilin 1)
- PMFBP1 (polyamine modulated factor 1 binding protein 1)
- POLDIP3 (DNA polymerase delta interacting protein 3)
- POU2F2 (POU class 2 homeobox 2)
- PRB1 (proline rich protein BstNI subfamily 1)
- PTGER3 (prostaglandin E receptor 3)
- QTGAL (queuosine-tRNA galactosyltransferase)
- RCE1 (Ras converting CAAX endopeptidase 1)
- RGS12 (regulator of G protein signaling 12)
- RGS14 (regulator of G protein signaling 14)
- RNF126P1 (ring finger protein 126 pseudogene 1)
- RTN2 (reticulon 2)
- SAMD9 (sterile alpha motif domain containing 9)
- SLC23A2 (solute carrier family 23 member 2)
- SMR3A (submaxillary gland androgen regulated protein 3A)
- SNTA1 (syntrophin alpha 1)
- SPATA1 (spermatogenesis associated 1)
- SPTLC3 (serine palmitoyltransferase long chain base subunit 3)
- SSX1 (SSX family member 1)
- ST3GAL6 (ST3 beta-galactoside alpha-2,3-sialyltransferase 6)
- TAPBP (TAP binding protein)
- TCF3 (transcription factor 3)
- TMT1A (thiol methyltransferase 1A)
- TNNT3 (troponin T3, fast skeletal type)
- TRAK1 (trafficking kinesin protein 1)
- ZNF223 (zinc finger protein 223)
- ZNF440 (zinc finger protein 440)

Decreased expression (97):
- ACTL8 (actin like 8)
- ACTR8 (actin related protein 8)
- ADPRM (ADP-ribose/CDP-alcohol diphosphatase, manganese dependent)
- AIRIM (AFG2 interacting ribosome maturation factor)
- AKR1C3 (aldo-keto reductase family 1 member C3)
- AP1G2 (adaptor related protein complex 1 subunit gamma 2)
- APOLD1 (apolipoprotein L domain containing 1)
- ARHGDIG (Rho GDP dissociation inhibitor gamma)
- B9D2 (B9 domain containing 2)
- BAG4 (BAG cochaperone 4)
- CAMK1 (calcium/calmodulin dependent protein kinase I)
- CCDC186 (coiled-coil domain containing 186)
- CDC73 (cell division cycle 73)
- CHKB (choline kinase beta)
- CHST7 (carbohydrate sulfotransferase 7)
- CLCN5 (Cl-/H+ antiporter 5)
- CLN6 (CLN6 transmembrane ER protein)
- COPZ2 (coat protein complex I subunit zeta 2)
- CRY2 (cryptochrome circadian regulator 2)
- CRYBB2P1 (crystallin beta B2 pseudogene 1)
- CRYL1 (crystallin lambda 1)
- CST6 (cystatin E/M)
- CTSK (cathepsin K)
- CUZD1 (CUB and zona pellucida like domains 1)
- DGKE (diacylglycerol kinase epsilon)
- DHDDS (dehydrodolichyl diphosphate synthase subunit)
- DHX35 (DEAH-box helicase 35)
- DMTF1 (cyclin D binding myb like transcription factor 1)
- DUSP8 (dual specificity phosphatase 8)
- EEF2KMT (eukaryotic elongation factor 2 lysine methyltransferase)
- EHMT1 (euchromatic histone lysine methyltransferase 1)
- ELOVL4 (ELOVL fatty acid elongase 4)
- FOXN2 (forkhead box N2)
- FRS2 (fibroblast growth factor receptor substrate 2)
- GBP2 (guanylate binding protein 2)
- GFOD1 (Gfo/Idh/MocA-like oxidoreductase domain containing 1)
- GLI3 (GLI family zinc finger 3)
- GPX2 (glutathione peroxidase 2)
- H2AC13 (H2A clustered histone 13)
- INO80D (INO80 complex subunit D)
- KCNF1 (potassium voltage-gated channel modifier subfamily F member 1)
- KLF2 (KLF transcription factor 2)
- KLHL2 (kelch like family member 2)
- KLK5 (kallikrein related peptidase 5)
- KYAT1 (kynurenine aminotransferase 1)
- LGR4 (leucine rich repeat containing G protein-coupled receptor 4)
- LIG4 (DNA ligase 4)
- LIN37 (lin-37 DREAM MuvB core complex component)
- LMO2 (LIM domain only 2)
- LYPD1 (LY6/PLAUR domain containing 1)
- MAN2C1 (mannosidase alpha class 2C member 1)
- MBNL3 (muscleblind like splicing regulator 3)
- MBTD1 (mbt domain containing 1)
- MC1R (melanocortin 1 receptor)
- MDM4 (MDM4 regulator of p53)
- MRNIP (MRN complex interacting protein)
- N4BP3 (NEDD4 binding protein 3)
- NAA38 (N-alpha-acetyltransferase 38, NatC auxiliary subunit)
- NOL10 (nucleolar protein 10)
- NR1H3 (nuclear receptor subfamily 1 group H member 3)
- NUDT18 (nudix hydrolase 18)
- OSGIN1 (oxidative stress induced growth inhibitor 1)
- PCDHA9 (protocadherin alpha 9)
- PGBD5 (piggyBac transposable element derived 5)
- PLEKHB1 (pleckstrin homology domain containing B1)
- PPP4R3B (protein phosphatase 4 regulatory subunit 3B)
- PPT2 (palmitoyl-protein thioesterase 2)
- PSTPIP2 (proline-serine-threonine phosphatase interacting protein 2)
- RBL1 (RB transcriptional corepressor like 1)
- RFTN1 (raftlin, lipid raft linker 1)
- RIT1 (Ras like without CAAX 1)
- ROBO1 (roundabout guidance receptor 1)
- RPGRIP1L (RPGRIP1 like)
- S100A4 (S100 calcium binding protein A4)
- SIRAL2 (SIR2 antiphage like 2)
- SLC22A4 (solute carrier family 22 member 4)
- SLC25A21 (solute carrier family 25 member 21)
- SUPT3H (SPT3 homolog, SAGA and STAGA complex component)
- SUV39H2 (SUV39H2 histone lysine methyltransferase)
- SYBU (syntabulin)
- TBX19 (T-box transcription factor 19)
- TFB1M (transcription factor B1, mitochondrial)
- TH (tyrosine hydroxylase)
- TOM1 (target of myb1 membrane trafficking protein)
- TPST2 (tyrosylprotein sulfotransferase 2)
- TRAPPC14 (trafficking protein particle complex subunit 14)
- TUBGCP5 (tubulin gamma complex component 5)
- UBXN8 (UBX domain protein 8)
- USP5 (ubiquitin specific peptidase 5)
- ZBED1 (zinc finger BED-type containing 1)
- ZBTB3 (zinc finger and BTB domain containing 3)
- ZBTB48 (zinc finger and BTB domain containing 48)
- ZKSCAN3 (zinc finger with KRAB and SCAN domains 3)
- ZNF16 (zinc finger protein 16)
- ZNF34 (zinc finger protein 34)
- ZNF350 (zinc finger protein 350)
- ZNF813 (zinc finger protein 813)
